Organism: Homo sapiens
Source: Harmonizome dataset DeepCoverMOA Drug Mechanisms of Action
Set type: drug perturbation
Association: gene-small molecule associations by differential expression of gene following small molecule perturbation
Measurement: protein expression by mass spectrometry

High expression (100):
ATP7B TSPAN3 IRX4 TMTC2 NCOA4 ARSG PPP2R5C MBNL2 ZFP1 CYP24A1 INPP5J SPPL3 NIPSNAP3A HEMK2 GNAZ TAX1BP1 KIF27 LPIN1 FSTL1 CCDC66 POLR2M NFE2L2 CABLES1 CD63 ZBTB44
DDTL PMF1 LCORL TULP4 OTC PRRX2 CTSA ECHDC3 SEPTIN4 SLC25A39 POLR1H TXNDC16 COX5B KDM4D FKBPL BORCS5 DHFR ZNF335 NBR1 PTPRB RMDN2 ZNF639 GRHL1 PRKCB TLE5
KIF1B GUK1 GINS3 TLL2 PES1 DCAF7 BSPRY PFDN1 POLR2L ZFYVE28 MALRD1 IER2 LASP1 AUNIP ZNF888 TTYH2 ALAS1 TMEM59 RBM23 HACE1 SGSH SYTL2 GLRX TRIM62 CCDC82
KIAA1143 NMU FBXL2 SH3RF2 PER2 FZD1 GPX1 ZNF729 PRKD1 PROSER1 SH3YL1 SUMF2 BICRAL FBXW4 ATMIN TC2N MYO15B UQCC6 KANK3 RGS12 TNFSF9 BAIAP2 FDFT1 CREBZF KCNAB2

Low expression (100):
KMT5C, ACTBL2, TIGD1, PIP, SLC22A5, AMACR, ZDHHC2, NAAA, METTL22, LIPA, IFITM3, ACTMAP, PPT1, NRP1, GPATCH2L, ENO1, MYCBP, RPE, ZNF600, LSM5, AKR1C3, ANTXR2, ZCCHC10, GALNT13, POFUT3,
COX5A, MT-ND5, TJP1, IGF1R, EED, PTBP2, KCTD17, HSBP1, TMEM14C, SDF2, SF1, DNLZ, ULBP1, ZNF267, PEX12, ZNF558, LSM1, SPAG5, GABPB1, AKIRIN2, TRIM29, YPEL5, MTUS2, IQCJ-SCHIP1, SLC37A1,
MTRES1, WDFY2, B2M, MLXIPL, MRC2, ALDH1A1, NHSL1, GLT8D1, KDELR3, NQO1, STC2, GPRC5A, CIC, SCAND1, COA5, PLEKHA8, FAM53B, CEBPZOS, FAM241B, TMEM222, LRFN4, ANKRD54, RNF13, USP12, DBF4,
CLCN2, CDC42EP2, HYAL2, RPLP1, CNTRL, MAPK14, GPT2, TIPE1, SLC11A2, GET1, SSNA1, LARP6, RAD51B, SLC7A11, CCDC167, RUFY3, VAMP4, XIRP2, HMGB2, FEM1C, KLC1, HYLS1, MRPL33, GRAMD2B, ALDH1L2

Gene set: Ibutamoren
Link: https://pubchem.ncbi.nlm.nih.gov/compound/178024
